Set: LJP005 SKBR3 24H-linsitinib-3.33
Species: Homo sapiens
Database: Enrichr library LINCS L1000 Chem Pert
Set type: genes differentially expressed after treatment with a drug or compound
Resource: https://clue.io/

Up-regulated or higher (42):
- ABHD4 (abhydrolase domain containing 4, N-acyl phospholipase B)
- ACKR3 (atypical chemokine receptor 3)
- AK4 (adenylate kinase 4)
- BNIP3 (BCL2 interacting protein 3)
- C1R (complement C1r)
- CADM1 (cell adhesion molecule 1)
- CBR3 (carbonyl reductase 3)
- DDIT4 (DNA damage inducible transcript 4)
- EFEMP1 (EGF-like fibulin extracellular matrix protein 1)
- FMOD (fibromodulin)
- FRZB (frizzled related protein)
- GATA3 (GATA binding protein 3)
- GCLC (glutamate-cysteine ligase catalytic subunit)
- GCLM (glutamate-cysteine ligase modifier subunit)
- GGH (gamma-glutamyl hydrolase)
- GSE1 (Gse1 coiled-coil protein)
- HES1 (hes family bHLH transcription factor 1)
- HMOX1 (heme oxygenase 1)
- HSPB8 (heat shock protein family B (small) member 8)
- IFI44L (interferon induced protein 44 like)
- KDM5A (lysine demethylase 5A)
- LGALS3BP (galectin 3 binding protein)
- MMP12 (matrix metallopeptidase 12)
- MYBPC1 (myosin binding protein C1)
- NEFH (neurofilament heavy chain)
- NPY (neuropeptide Y)
- NQO1 (NAD(P)H quinone dehydrogenase 1)
- PIR (pirin)
- PLEKHA5 (pleckstrin homology domain containing A5)
- PLIN2 (perilipin 2)
- PRKAR2B (protein kinase cAMP-dependent type II regulatory subunit beta)
- PTGDS (prostaglandin D2 synthase)
- ROBO1 (roundabout guidance receptor 1)
- SCARB1 (scavenger receptor class B member 1)
- SLC26A2 (solute carrier family 26 member 2)
- SMAD3 (SMAD family member 3)
- TGFBI (transforming growth factor beta induced)
- TIPARP (TCDD inducible poly(ADP-ribose) polymerase)
- TNPO1 (transportin 1)
- TSKU (tsukushi, small leucine rich proteoglycan)
- TXNRD1 (thioredoxin reductase 1)
- UCHL1 (ubiquitin C-terminal hydrolase L1)

Down-regulated or lower (30):
ZSCAN18, FGFR3, POSTN, TACSTD2, PARP2, FABP4, LTF, PDGFC, FAS, GET1, CDKN2A, SCGB2A2, ANPEP, PLLP, BHLHE41, PGAP3, ZNF512B, CCN1, SPON1, SYNE3, CHL1, EPCAM, AMFR, PODXL, SMPDL3A,
ANXA3, ADH1B, SPINT2, HP, DHRS2
